Sema7A Idiopathic Pulmonary Ipf GSE137025 1
Homo sapiens, Enrichr library RNAseq Automatic GEO Signatures Human

Study: GSE137025
Set type: genes differentially expressed between conditions of a GEO RNA-seq study

Up-regulated or higher (250):
ACAT2, ACTG1, ACTN4, AEN, AL031664.1, ANKRD13A, ANKRD52, ANLN, ARHGAP11A, ARHGAP33, ARL4A, ASF1B, ATAD2, ATAD5, AUNIP, AURKB, AXL, BCAR3, BLM, BRCA2, C19orf47, C5orf34, CAD, CAV1, CCDC28A-AS1,
CCNF, CDC42EP3P1, CDC45, CDCA2, CDCA5, CENPI, CENPM, CENPO, CEP55, CEP78, CHAF1A, CHTF18, CIP2A, CKS1B, CLSPN, CNN1, CNPPD1, COPRS, CORO1C, COTL1, CSE1L, CTCF, CTD-2192J16.15, CTPS1, DBF4B,
DCAF15, DCLRE1B, DDIAS, DDX11, DGKZ, DHCR24, DHX34, DIAPH3, DNA2, DNAJB1, DNAJC9, DUSP14, EHD1, ELOVL6, ELP1, EME1, EMP3, ENTPD6, EPS8, ERCC6L, ERLIN1, ESCO2, ESPL1, EVA1A, EXO1,
EXOSC10, EZR, FAM111B, FANCG, FANCI, FARSB, FASN, FEN1, FLNB, FLNC, FOXM1, FZR1, GADD45B, GEN1, GINS1, GINS4, GMPPB, GTF3A, H1-3, H1-5, H2AC11, H2AC12, H2AC13, H2AC14, H2AC16,
H2AC17, H2AC18, H2AC20, H2AC21, H2AC4, H2AC8, H2AX, H2BC11, H2BC12, H2BC12L, H2BC13, H2BC14, H2BC15, H2BC17, H2BC18, H2BC26, H2BC4, H2BC5, H2BC6, H2BC7, H3C10, H3C11, H3C12, H3C13, H3C14,
H3C15, H3C2, H3C3, H3C4, H4C1, H4C14, H4C2, H4C3, H4C4, H4C5, HASPIN, HERC4, HGH1, HROB, HSPA8, INPP5E, IPO4, KIF11, KIF18B, KIF22, KIF23, KIF24, KRT7, LANCL2, LAS1L,
LRR1, LSS, LYAR, MARCHF4, MASTL, MCM10, MCM8, MELK, MET, MGME1, MICALL1, MSN, MTCL1, MVK, MYBL1, MYBL2, NCAPG, NCAPH, NCOR2, NSMCE4A, NUDT15, NUP62, ORC1, PBK, PITRM1,
PKMYT1, PLCE1, PLK1, PLK4, POLA2, POLQ, PRC1, PRDM8, PRPS1, PRR12, PSMC3IP, PXN, PYGB, RAD18, RAD51, RAD51AP1, RAD54L, RAP1GDS1, RCC1, RECQL4, RFC3, RGS20, RNASEH2A, RP1-34B20.21, RP11-321N4.5,
RPS6KA4, RRM2, RRS1, SACK1D, SAPCD1, SCN8A, SHCBP1, SKA1, SKA3, SLC16A2, SLC25A39, SLX4, SMAP2, SMC4, SPDL1, SRM, TCF19, TCOF1, TICRR, TIMELESS, TJP2, TK1, TONSL, TPM1, TRA2B,
TRAIP, TRIM68, TRIP13, TTC27, TTF2, TTPAL, TUBA1C, TUBB3, TUBB4B, TUBB6, TUBG1, UACA, VEPH1, WASH4P, WDR62, WNT5B, XRCC3, YWHAH, ZGRF1, ZNF142, ZNF30, ZNF322P1, ZW10, ZWILCH, ZWINT

Down-regulated or lower (250):
SMIM14, PHACTR2, UGGT2, PTGIS, SLC16A6, BDKRB2, KYNU, CALCOCO1, SAMD8, CPXM1, GTF2IP4, SELENOF, AC105052.1, CEMIP, ORAI3, CXCL1, SH3BGRL, TREM1, LRCH2, AL034550.1, BET1, DHRS3, SPAG4, YPEL1, CHL1,
SLC2A13, SMCO2, GRB14, NBL1, VLDLR, CELSR3, GABARAPL1, CLIP3, CD46, CACNA1G, GRAMD1C, TNFAIP6, PRR36, HSD11B1, NDRG1, ARSG, TRPS1, CTSS, PTGS2, CXCL8, RRN3P2, TMEM86A, COL4A5, EFNA5, HSD17B2,
EMILIN3, PELI2, IL4R, SLC36A4, FGF7, CD302, CEBPB, TMEM35A, CXCL6, FAM156A, CPEB3, ADCY6, ST6GALNAC3, CREBRF, TRIQK, ZNF277, TNFRSF21, PRKCH, LXN, ITM2B, IRS2, GAREM1, PCMTD1, KBTBD11, TMEM200B,
ZNF395, TVP23B, RRAD, ARRDC3, ACSL4, HSPA8P14, PROCR, CDK19, HIF1A, SAV1, PRKAR2B, SERPING1, CHST2, ARLN, SLC67A1, FNDC3A, ZNF711, NR4A2, ABCA6, TLR4, EXT1, LRRC56, LAMA2, TMX3, PRRG1,
SLC26A6, ADAT2, ST3GAL5, LAPTM4A, ADAMTS19, PSD3, ARHGAP6, BTG1, LPAR6, MPHOSPH6, IL6, SGIP1, RNF152, SPATA6, HS3ST5, ICAM1, ZNF467, BMP2, SLC31A1, TFPI2, KLHL24, SNX13, MANBA, ALDH6A1, BMF,
LRRN3, STAT5A, LMBRD1, RNF175, FAXDC2, AKR1B1, PLAT, SLC44A1, WDR45, ARHGAP5, RFTN2, PPARGC1A, PNRC1, YPEL5, KLF9, PTGES, ST3GAL1, ACVR2A, FAM8A1, CMTM4, MAPK10, YPEL2, ANGPT1, IRF2BPL, RHOQ,
ZNF521, TMEM67, C14orf132, FER1L4, TMEM26, AHR, CNTNAP1, GRIA4, ELL2, NKD2, CYP1B1, AKAP12, GBE1, KLHL23, TRPC6, WIPI1, TM4SF1, MAP3K5, SPTSSA, SMARCA1, ESYT2, HDIP1, CHMP1B, ITGB8, IL1R1,
IMPA2, GK, CYP27A1, CYSLTR2, TWSG1, KLK1, TRIB2, COL8A1, IRAK3, NCOA7, DGKE, AK4, NAV1, PLD3, LIMCH1, OGFRL1, TNFRSF11B, PCSK1, NOP53, SNCAIP, SEMA6D, FAM43A, FTH1, RIT1, TSLP,
WDR31, SLC16A7, SGCB, HPSE, COLEC10, MMD, EDNRA, WLS, PLD1, TNFRSF10D, KLHL5, CPE, C3, FBXO32, CD36, GNG11, NHS, TCIM, C1RL, AZI2, SOX4, SLC6A6, FGF2, THBS2, FGF10,
YPEL3, RBP5, EREG, ADSS1, TCP11L2, CHAD, P4HA1, PBXIP1, C11orf96, ZDBF2, PNKD, GJA1, KMO, TMEM59, GPR173, PAM, ZFAND5, VNN2, PLK2, DOCK4, APOB, ABCA8, ABCC4, STC1, IL13RA1
